CPC012 MCF7 6H-BRD-K82971429-10.0
Homo sapiens, Enrichr library LINCS L1000 Chem Pert

Set type: genes differentially expressed after treatment with a drug or compound
Resource: https://clue.io/

Up-regulated or higher (51):
ADH5 ADRA2B AGK APEH APMAP ARHGAP33 ARHGAP35 ARID5B ATP2B1 BAHCC1 BATF BCKDK BCL10 BHLHE40 BMP7 CA4 CACNG4 CACNG5 CACYBP CARMIL1 CCR9 CDC40 CEP68 CIZ1 CLN8
CLTA CLU COL1A1 COPS8 CORO1A DSG2 DYRK1B EN1 ENSA ESR1 FAM149B1 GABRB3 HDAC6 IGFBP1 IL22RA1 ITGB5 JPT2 KLK13 MIA2 NAXD NOTCH1 PLP2 RAC2 SH3BP5 SMNDC1
SYK

Down-regulated or lower (10):
SOX11, GNRHR, LINC00588, CNNM3, COCH, BDH2, HESX1, NUCB1, ZXDB, BLOC1S1
